Gene list: LJP009 HEPG2 24H-KIN236-10
Species: Homo sapiens
Database: Enrichr library LINCS L1000 Chem Pert
Set type: genes differentially expressed after treatment with a drug or compound
Resource: https://clue.io/

Up-regulated or higher (34):
- ACLY (ATP citrate lyase)
- AGT (angiotensinogen)
- ALDOC (aldolase, fructose-bisphosphate C)
- CCN2 (cellular communication network factor 2)
- CXCL8 (C-X-C motif chemokine ligand 8)
- DHCR7 (7-dehydrocholesterol reductase)
- DKK1 (dickkopf Wnt signaling pathway inhibitor 1)
- ELOVL6 (ELOVL fatty acid elongase 6)
- HMGCR (3-hydroxy-3-methylglutaryl-CoA reductase)
- HMGCS1 (3-hydroxy-3-methylglutaryl-CoA synthase 1)
- ISOC1 (isochorismatase domain containing 1)
- MCOLN1 (mucolipin TRP cation channel 1)
- ME1 (malic enzyme 1)
- MSMO1 (methylsterol monooxygenase 1)
- NEU1 (neuraminidase 1)
- NQO1 (NAD(P)H quinone dehydrogenase 1)
- NR4A3 (nuclear receptor subfamily 4 group A member 3)
- NSDHL (NAD(P) dependent 3-beta-hydroxysteroid dehydrogenase NSDHL)
- OXTR (oxytocin receptor)
- PLEKHB1 (pleckstrin homology domain containing B1)
- PLLP (plasmolipin)
- QPRT (quinolinate phosphoribosyltransferase)
- RBMS1 (RNA binding motif single stranded interacting protein 1)
- RGS1 (regulator of G protein signaling 1)
- SCD (stearoyl-CoA desaturase)
- SF1 (splicing factor 1)
- SLC11A2 (solute carrier family 11 member 2)
- SLC19A2 (solute carrier family 19 member 2)
- SLC7A11 (solute carrier family 7 member 11)
- SQSTM1 (sequestosome 1)
- SRPX (sushi repeat containing protein X-linked)
- TEX10 (testis expressed 10)
- TGFBR3 (transforming growth factor beta receptor 3)
- TNFRSF10B (TNF receptor superfamily member 10b)

Down-regulated or lower (44):
CA12, CA2, CD24, CENPU, CFH, CISH, COL1A2, COL3A1, CSGALNACT1, CXCL9, DEGS1, EDN1, EFEMP1, EGFR, EPHX1, EXOSC4, F13A1, FGFR2, GJA1, GSTA1, HBB, HOXB7, ID1, ID3, IGFBP5,
IGL, IL1R2, JCHAIN, LTBP1, MDFIC, MYOF, NDRG1, NOTCH3, NVL, P2RY14, PPP1R3C, SERINC5, SLC39A8, SPINK1, SRI, SULF1, TSPAN8, WNT5A, YWHAE
